AA-84-BX70_1uM
Homo sapiens, Harmonizome dataset NIBR DRUG-seq U2OS MoA Box Gene Expression Profiles

Dose=1uM, (3R,5S)-N3-Cyclopropyl-N5-((R)-1-ethoxy-4-methylpentan-2-yl)-N3-(4-ethoxy-5-ethylpyridin-2-yl)piperidine-3,5-dicarboxamide, Renin Inhibitors targeting REN (Novartis, 25141650)

Link: https://pubchem.ncbi.nlm.nih.gov/compound/25141650
Set type: drug perturbation
Association: gene-drug perturbation associations by differential expression of gene following drug perturbation
Measurement: gene expression by RNA-seq

Increased expression (6):
- BUD31 (BUD31 spliceosome associated protein)
- PTPMT1 (protein tyrosine phosphatase mitochondrial 1)
- PPDPF (pancreatic progenitor cell differentiation and proliferation factor)
- ACTR1A (actin related protein 1A)
- CST3 (cystatin C)
- AEBP1 (AE binding protein 1)
